Organism: Homo sapiens
Source: Enrichr library LINCS L1000 Chem Pert
Set type: genes differentially expressed after treatment with a drug or compound
Resource: https://clue.io/

Up-regulated or higher (104):
- KRT19 (keratin 19)
- BTG3 (BTG anti-proliferation factor 3)
- SLC2A6 (solute carrier family 2 member 6)
- MAL (mal, T cell differentiation protein (MAL blood group))
- TICAM1 (TIR domain containing adaptor molecule 1)
- EIF5A (eukaryotic translation initiation factor 5A)
- ELF3 (E74 like ETS transcription factor 3)
- PER1 (period circadian regulator 1)
- CCL20 (C-C motif chemokine ligand 20)
- RGCC (regulator of cell cycle)
- FOSL1 (FOS like 1, AP-1 transcription factor subunit)
- COL1A1 (collagen type I alpha 1 chain)
- WSB1 (WD repeat and SOCS box containing 1)
- NR4A3 (nuclear receptor subfamily 4 group A member 3)
- DUSP2 (dual specificity phosphatase 2)
- MCL1 (MCL1 apoptosis regulator, BCL2 family member)
- KLF2 (KLF transcription factor 2)
- TNFAIP3 (TNF alpha induced protein 3)
- RGS2 (regulator of G protein signaling 2)
- BTG2 (BTG anti-proliferation factor 2)
- CD69 (CD69 molecule)
- EGR3 (early growth response 3)
- OLFML3 (olfactomedin like 3)
- IRS2 (insulin receptor substrate 2)
- BTG1 (BTG anti-proliferation factor 1)
- DDIT3 (DNA damage inducible transcript 3)
- ZFP36 (ZFP36 zinc finger CCCH-type)
- NR4A1 (nuclear receptor subfamily 4 group A member 1)
- RHOB (ras homolog family member B)
- LDLR (low density lipoprotein receptor)
- CXCL3 (C-X-C motif chemokine ligand 3)
- RIPK2 (receptor interacting serine/threonine kinase 2)
- RPS6KA2 (ribosomal protein S6 kinase A2)
- NR4A2 (nuclear receptor subfamily 4 group A member 2)
- HERPUD1 (homocysteine inducible ER protein with ubiquitin like domain 1)
- ICAM1 (intercellular adhesion molecule 1)
- TNF (tumor necrosis factor)
- CDKN1C (cyclin dependent kinase inhibitor 1C)
- VCAM1 (vascular cell adhesion molecule 1)
- ZBTB10 (zinc finger and BTB domain containing 10)
- CCNL1 (cyclin L1)
- PLAUR (plasminogen activator, urokinase receptor)
- AREG (amphiregulin)
- SAT1 (spermidine/spermine N1-acetyltransferase 1)
- TCIM (transcriptional and immune response regulator)
- CEBPD (CCAAT enhancer binding protein delta)
- EGR2 (early growth response 2)
- CD83 (CD83 molecule)
- BAMBI (BMP and activin membrane bound inhibitor)
- KLF6 (KLF transcription factor 6)
- CYBA (cytochrome b-245 alpha chain)
- SPINK1 (serine peptidase inhibitor Kazal type 1)
- TRIB1 (tribbles pseudokinase 1)
- IL6 (interleukin 6)
- HLA-B (major histocompatibility complex, class I, B)
- MSLN (mesothelin)
- JUN (Jun proto-oncogene, AP-1 transcription factor subunit)
- HBEGF (heparin binding EGF like growth factor)
- NFKBIA (NFKB inhibitor alpha)
- TNFAIP2 (TNF alpha induced protein 2)
- LIF (LIF interleukin 6 family cytokine)
- IER3 (immediate early response 3)
- JUNB (JunB proto-oncogene, AP-1 transcription factor subunit)
- MAFF (MAF bZIP transcription factor F)
- PPP1R15A (protein phosphatase 1 regulatory subunit 15A)
- MAPKAPK5 (MAPK activated protein kinase 5)
- BIRC3 (baculoviral IAP repeat containing 3)
- MYC (MYC proto-oncogene, bHLH transcription factor)
- CXCL8 (C-X-C motif chemokine ligand 8)
- GDF15 (growth differentiation factor 15)
- GADD45A (growth arrest and DNA damage inducible alpha)
- RGS1 (regulator of G protein signaling 1)
- EGR1 (early growth response 1)
- HMG20B (high mobility group 20B)
- CXCL1 (C-X-C motif chemokine ligand 1)
- LOC100505650
- FOSB (FosB proto-oncogene, AP-1 transcription factor subunit)
- ODC1 (ornithine decarboxylase 1)
- TOB2 (transducer of ERBB2, 2)
- LTBP3 (latent transforming growth factor beta binding protein 3)
- GADD45B (growth arrest and DNA damage inducible beta)
- SELE (selectin E)
- BRD2 (bromodomain containing 2)
- CX3CL1 (C-X3-C motif chemokine ligand 1)
- PCSK5 (proprotein convertase subtilisin/kexin type 5)
- IER2 (immediate early response 2)
- C3 (complement C3)
- ATF3 (activating transcription factor 3)
- DUSP1 (dual specificity phosphatase 1)
- TNFAIP6 (TNF alpha induced protein 6)
- PELI1 (pellino E3 ubiquitin protein ligase 1)
- ZW10 (zw10 kinetochore protein)
- SOD2 (superoxide dismutase 2)
- CYP1B1 (cytochrome P450 family 1 subfamily B member 1)
- KLF10 (KLF transcription factor 10)
- PHLDA1 (pleckstrin homology like domain family A member 1)
- CXCL2 (C-X-C motif chemokine ligand 2)
- PTX3 (pentraxin 3)
- STAT6 (signal transducer and activator of transcription 6)
- ZC3H12A (zinc finger CCCH-type containing 12A)
- PLAU (plasminogen activator, urokinase)
- KLF4 (KLF transcription factor 4)
- DUSP5 (dual specificity phosphatase 5)
- SDC4 (syndecan 4)

Down-regulated or lower (29):
- ADRB2 (adrenoceptor beta 2)
- ALDH3A2 (aldehyde dehydrogenase 3 family member A2)
- BANK1 (B cell scaffold protein with ankyrin repeats 1)
- CEACAM6 (CEA cell adhesion molecule 6)
- CLCA2 (chloride channel accessory 2)
- EIF1AY (eukaryotic translation initiation factor 1A Y-linked)
- ENPP2 (ectonucleotide pyrophosphatase/phosphodiesterase 2)
- FHL1 (four and a half LIM domains 1)
- GJA1 (gap junction protein alpha 1)
- GSTK1 (glutathione S-transferase kappa 1)
- GZMB (granzyme B)
- INSIG1 (insulin induced gene 1)
- KRT14 (keratin 14)
- KRT5 (keratin 5)
- KRT6A (keratin 6A)
- KRT6B (keratin 6B)
- MME (membrane metalloendopeptidase)
- OLFM4 (olfactomedin 4)
- PYCARD (PYD and CARD domain containing)
- RBP1 (retinol binding protein 1)
- S100A7 (S100 calcium binding protein A7)
- SDC2 (syndecan 2)
- SERPINB3 (serpin family B member 3)
- SLC16A1 (solute carrier family 16 member 1)
- SPRR1A (small proline rich protein 1A)
- SPRR1B (small proline rich protein 1B)
- TCF4 (transcription factor 4)
- TFAP2A (transcription factor AP-2 alpha)
- UCHL1 (ubiquitin C-terminal hydrolase L1)

Gene set: LJP005 BT20 3H-nilotinib-10
